# CPC013 MCF7 6H-BRD-K41303952-10.0

Organism: Homo sapiens
Source: Enrichr library LINCS L1000 Chem Pert
Set type: genes differentially expressed after treatment with a drug or compound
Resource: https://clue.io/

Up-regulated or higher (36):
ADH5 ADRA1A ARHGAP28 B3GALT2 BBS4 C2CD2L CA12 CACYBP CASKIN2 CBFA2T2 CBLB CCKBR CIZ1 CLCNKB CLN5 CLPX CR2 DSG2 GLI2 GOLGA1 IGFBP1 IL16 ITGA5 ITGA6 LOX
MBNL1 MLNR NAXD NOTCH1 OR2W1 OTOF PAGR1 RBMS1 SIRT3 TGM2 ZC3H7B

Down-regulated or lower (27):
- ACO2 (aconitase 2)
- ACSBG1 (acyl-CoA synthetase bubblegum family member 1)
- ACTL7A (actin like 7A)
- APBB2 (amyloid beta precursor protein binding family B member 2)
- APOA1 (apolipoprotein A1)
- ARHGAP25 (Rho GTPase activating protein 25)
- ASAP3 (ArfGAP with SH3 domain, ankyrin repeat and PH domain 3)
- AVEN (apoptosis and caspase activation inhibitor)
- BDH2 (3-hydroxybutyrate dehydrogenase 2)
- CCDC40 (coiled-coil domain 40 molecular ruler complex subunit)
- DMP1 (dentin matrix acidic phosphoprotein 1)
- GMDS (GDP-mannose 4,6-dehydratase)
- ID4 (inhibitor of DNA binding 4)
- LBP (lipopolysaccharide binding protein)
- NALF2 (NALCN channel auxiliary factor 2)
- NRG1 (neuregulin 1)
- PLEKHH3 (pleckstrin homology, MyTH4 and FERM domain containing H3)
- PPIG (peptidylprolyl isomerase G)
- YRDC (yrdC N6-threonylcarbamoyltransferase domain containing)
- ZNF93 (zinc finger protein 93)
- ZNHIT1 (zinc finger HIT-type containing 1)
- ZPBP (zona pellucida binding protein)
- ZRSR2 (zinc finger CCCH-type, RNA binding motif and serine/arginine rich 2)
- ZSCAN12 (zinc finger and SCAN domain containing 12)
- ZSCAN16 (zinc finger and SCAN domain containing 16)
- ZYX (zyxin)
- ZZEF1 (zinc finger ZZ-type and EF-hand domain containing 1)
